Gene set: azacyclonol-5398
Species: Homo sapiens
Database: Harmonizome dataset CMAP Signatures of Differentially Expressed Genes for Small Molecules
Set type: small molecule perturbation
Association: gene-small molecule associations by differential expression of gene following small molecule perturbation
Measurement: gene expression by microarray

Increased expression (98):
ABCA1 APAF1 AQP3 ATF3 ATXN2L B3GNT4 BHLHE40 CASP4 CEACAM3 CEP164 CFAP45 CHAC1 CLCN7 COL11A2 COL1A1 CRMP1 DDIT3 DDIT4 DDX60 DEFB126 DHRS2 DNAJB9 ECE1 EDNRB EGR1
ELAPOR1 EPHB2 FSCN1 GADD45A GLS GNG13 GRM8 GSTP1 H2BC17 HBS1L HDAC7 HERC5 HMOX1 HOXA10 HTR7 HYAL3 IBTK ICA1 IFIT1 IGFBP3 IL1RAP IL24 INHBE ITM2C JHY
JUN KCND3 LIMK2 LLPH LZTS3 MAFF MAST3 MEF2D MRTFA MT1F MYOZ1 NDP NOD2 NOVA2 NR2F1 NRXN1 NUP88 NXPH4 OASL PAFAH2 PCSK6 PICK1 PIK3R5 PLAU PLEKHO2
PLK3 PLK4 PRELID3A PTPRJ RASSF8 RGCC RNF186 RPL7 RUNX1 SLC26A4 SLC7A11 SMYD2 SNCG SPTB SSX3 TAP2 TBL2 TCP10L3 TLR2 TNFAIP3 USP19 ZNF471 ZNF532

Decreased expression (99):
- ABHD18 (abhydrolase domain containing 18)
- ACAD10 (acyl-CoA dehydrogenase family member 10)
- ACSL4 (acyl-CoA synthetase long chain family member 4)
- ACTL8 (actin like 8)
- ASPHD1 (aspartate beta-hydroxylase domain containing 1)
- BRINP2 (BMP/retinoic acid inducible neural specific 2)
- CA11 (carbonic anhydrase 11 (inactive))
- CAMK1 (calcium/calmodulin dependent protein kinase I)
- CD82 (CD82 molecule)
- CDKN2D (cyclin dependent kinase inhibitor 2D)
- CHKB (choline kinase beta)
- CHM (CHM Rab escort protein)
- CLSPN (claspin)
- COPZ2 (coat protein complex I subunit zeta 2)
- CRIP1 (cysteine rich protein 1)
- CYP4F11 (cytochrome P450 family 4 subfamily F member 11)
- DDX6 (DEAD-box helicase 6)
- DGAT1 (diacylglycerol O-acyltransferase 1)
- ELOA2 (elongin A2)
- F3 (coagulation factor III, tissue factor)
- FAAH (fatty acid amide hydrolase)
- FCHO1 (FCH and mu domain containing endocytic adaptor 1)
- FSD1 (fibronectin type III and SPRY domain containing 1)
- GAS2 (growth arrest specific 2)
- GMPR (guanosine monophosphate reductase)
- GNA14 (G protein subunit alpha 14)
- GPRASP1 (G protein-coupled receptor associated sorting protein 1)
- GSTCD (glutathione S-transferase C-terminal domain containing)
- GTF3C5 (general transcription factor IIIC subunit 5)
- H1-3 (H1.3 linker histone, cluster member)
- H2AC16 (H2A clustered histone 16)
- HOXC11 (homeobox C11)
- HOXC5 (homeobox C5)
- IFI27 (interferon alpha inducible protein 27)
- IGFBP6 (insulin like growth factor binding protein 6)
- IPO8 (importin 8)
- KCNMB4 (potassium calcium-activated channel subfamily M regulatory beta subunit 4)
- KDM5C (lysine demethylase 5C)
- KLF3 (KLF transcription factor 3)
- KLK5 (kallikrein related peptidase 5)
- LOC390998
- LRRC8E (leucine rich repeat containing 8 VRAC subunit E)
- LYPD1 (LY6/PLAUR domain containing 1)
- MATK (megakaryocyte-associated tyrosine kinase)
- MCOLN1 (mucolipin TRP cation channel 1)
- MRM1 (mitochondrial rRNA methyltransferase 1)
- MVP (major vault protein)
- NFE2L3 (NFE2 like bZIP transcription factor 3)
- NKX3-2 (NK3 homeobox 2)
- NPIPB3 (nuclear pore complex interacting protein family member B3)
- NPM3 (nucleophosmin/nucleoplasmin 3)
- NUS1P3 (NUS1 pseudogene 3)
- ODAD2 (outer dynein arm docking complex subunit 2)
- OR7E47P (olfactory receptor family 7 subfamily E member 47 pseudogene)
- PCDHA9 (protocadherin alpha 9)
- PDE12 (phosphodiesterase 12)
- PGR (progesterone receptor)
- PKD2 (polycystin 2, transient receptor potential cation channel)
- PODXL2 (podocalyxin like 2)
- POLR3G (RNA polymerase III subunit G)
- PPP1R3C (protein phosphatase 1 regulatory subunit 3C)
- PTPRCAP (protein tyrosine phosphatase receptor type C associated protein)
- RAB3IL1 (RAB3A interacting protein like 1)
- RAC3 (Rac family small GTPase 3)
- RASAL1 (RAS protein activator like 1)
- RNASEL (ribonuclease L)
- RPAP2 (RNA polymerase II associated protein 2)
- S100A9 (S100 calcium binding protein A9)
- SCAI (suppressor of cancer cell invasion)
- SERPINA5 (serpin family A member 5)
- SIRAL2 (SIR2 antiphage like 2)
- SLC26A2 (solute carrier family 26 member 2)
- SLIT2 (slit guidance ligand 2)
- SPACA9 (sperm acrosome associated 9)
- SPINK4 (serine peptidase inhibitor Kazal type 4)
- STAG3 (STAG3 cohesin complex component)
- STEEP1 (STING1 ER exit protein 1)
- STX5 (syntaxin 5)
- TAB1 (TGF-beta activated kinase 1 (MAP3K7) binding protein 1)
- TAF15 (TATA-box binding protein associated factor 15)
- TAOK1 (TAO kinase 1)
- TCHH (trichohyalin)
- TCTN1 (tectonic family member 1)
- TENT5C (terminal nucleotidyltransferase 5C)
- TGFB3 (transforming growth factor beta 3)
- TNFRSF11A (TNF receptor superfamily member 11a)
- TNRC6B (trinucleotide repeat containing adaptor 6B)
- VASH2 (vasohibin 2)
- XAB2 (XPA binding protein 2)
- ZBTB44 (zinc finger and BTB domain containing 44)
- ZDHHC13 (zDHHC palmitoyltransferase 13)
- ZFP69B (ZFP69 zinc finger protein B)
- ZMYM3 (zinc finger MYM-type containing 3)
- ZNF136 (zinc finger protein 136)
- ZNF16 (zinc finger protein 16)
- ZNF552 (zinc finger protein 552)
- ZNF623 (zinc finger protein 623)
- ZNF639 (zinc finger protein 639)
- ZNF74 (zinc finger protein 74)
